Organism: Homo sapiens
Source: Harmonizome dataset Tahoe Therapeutics Tahoe 100M Perturbation Atlas
Set type: drug perturbation
Association: gene-drug perturbation associations by differential expression of gene following drug perturbation
Measurement: gene expression by RNA-seq

Increased expression (100):
SUPT5H, MYH9, AKAP12, HNRNPA2B1, SERPINE1, SRRM2, PAF1, PLEC, SEPTIN9, EEF2, UACA, SMAD3, NONO, TMSB10, RPL3, TNIP1, ANKRD11, KCNMA1, LOC112694756, PTMA, COL18A1, MT2A, NCOR2, ANGPTL4, RPL35A,
HNRNPL, HNRNPA1, EEF1A1, VEGFA, NUMA1, NFE2L1, APP, AHNAK2, DRAP1, NPM1, NOLC1, CLTA, SET, FOSL1, NAV2, TMSB4X, GPRC5A, RPL23, YBX1, AFDN, HSPA8, MSN, STEAP3, MTHFD2, AFAP1,
RPS3, FLNB, EEF1G, HSPA9, FLNA, SFTPA2, HNRNPH1, CEP250, EIF4B, HNRNPA3, RPL37, EIF3A, ARID1A, RPL4, PRRC2A, RPL37A, AKT2, CTBP2, TAF15, CALCOCO2, TRIO, EIF4H, RPS19, CALR, HNRNPU,
RPL11, KRT18, SEMA4B, KMT2D, KRT8, ITPR3, CPNE1, CNBP, SPTBN1, CD59, ACTN1, AHDC1, ACTN4, CMIP, LMNA, WNK1, EEPD1, NACA, RNASE12, PHRF1, SHB, RPS17, SUPT6H, RPLP2, HYOU1

Decreased expression (100):
GAPDH VCL VIM PABPC1 CD44 JMJD1C HSP90B1 TM4SF1 TMEM123 ZFP36 SCD ITGA2 HSPA5 ZCCHC7 ERO1A CARD18 PDIA3 NF1 SBF2 RAP1B FNDC3B PTPN14 VMP1 NUCKS1 LRPPRC
UBC PHLDA1 AHNAK HMGA1 WASF2 EIF4G2 SLC38A2 CANX ANXA2 ZNF780B ERBIN ZNF644 MBNL1 ITGAV RTN4 ARL6IP1 HERC4 RASAL2 DSTN EXT1 EIF4G3 RAB7A SEMA3C CDK13 ZSWIM6
MAP4 PHF14 KCNQ5 ANKHD1 HMGA2 TAOK1 EHBP1 MAP1B TAX1BP1 MKLN1 IPO7 TCF12 CCND1 HSPD1 P4HA1 ADGRG6 SMURF2 IARS1 OSMR VDAC1 RPLP0 DEK RICTOR SLC7A11 USP34
SLC4A7 FAF1 ITGB1 RAB1A VPS13B AP3B1 SRGAP1 GPHN IMMP2L ARID2 LOC102724023 RDX STXBP5 MYO1E ARID4B HS2ST1 FRMD5 BRAF ASH1L SEPTIN7 TM9SF3 THOC2 ASCC3 EGFR ARIH1

Gene list: Fumaric acid_PANC-1
Fumaric acid perturbation in PANC-1 cell line (Tahoe Therapeutics)
